Organism: Homo sapiens
Source: Enrichr library LINCS L1000 Chem Pert
Set type: genes differentially expressed after treatment with a drug or compound
Resource: https://clue.io/

Up-regulated or higher (53):
- AAGAB (alpha and gamma adaptin binding protein)
- AASS (aminoadipate-semialdehyde synthase)
- ADCY9 (adenylate cyclase 9)
- ADH5 (alcohol dehydrogenase 5 (class III), chi polypeptide)
- ADRA2A (adrenoceptor alpha 2A)
- AKR1C2 (aldo-keto reductase family 1 member C2)
- ANKRD12 (ankyrin repeat domain 12)
- APOE (apolipoprotein E)
- ARID5B (AT-rich interaction domain 5B)
- ARIH2 (ariadne RBR E3 ubiquitin protein ligase 2)
- BABAM2 (BRISC and BRCA1 A complex member 2)
- BTN3A3 (butyrophilin subfamily 3 member A3)
- CACNA1I (calcium voltage-gated channel subunit alpha1 I)
- CASP1 (caspase 1)
- CCDC144A (coiled-coil domain containing 144A)
- CCNA2 (cyclin A2)
- CCR1 (C-C motif chemokine receptor 1)
- CD81 (CD81 molecule)
- CEBPD (CCAAT enhancer binding protein delta)
- CENPS (centromere protein S)
- CEP97 (centrosomal protein 97)
- CHEK1 (checkpoint kinase 1)
- CLN3 (CLN3 lysosomal/endosomal transmembrane protein, battenin)
- CNKSR1 (connector enhancer of kinase suppressor of Ras 1)
- CXCL11 (C-X-C motif chemokine ligand 11)
- CYP2R1 (cytochrome P450 family 2 subfamily R member 1)
- DNMT3L (DNA methyltransferase 3 like)
- DOCK6 (dedicator of cytokinesis 6)
- DPYSL4 (dihydropyrimidinase like 4)
- DTX3 (deltex E3 ubiquitin ligase 3)
- DYNLL1 (dynein light chain LC8-type 1)
- EDEM3 (ER degradation enhancing alpha-mannosidase like protein 3)
- EN2 (engrailed homeobox 2)
- EP300 (EP300 lysine acetyltransferase)
- EPN2 (epsin 2)
- EPS15 (epidermal growth factor receptor pathway substrate 15)
- ERG28 (ergosterol biosynthesis 28 homolog)
- ESR1 (estrogen receptor 1)
- GFAP (glial fibrillary acidic protein)
- GNAT1 (G protein subunit alpha transducin 1)
- GRM4 (glutamate metabotropic receptor 4)
- GTF2F1 (general transcription factor IIF subunit 1)
- KRIT1 (KRIT1 ankyrin repeat containing)
- LYRM1 (LYR motif containing 1)
- PKP3 (plakophilin 3)
- PLS1 (plastin 1)
- PRB1 (proline rich protein BstNI subfamily 1)
- PROS1 (protein S)
- PTK2B (protein tyrosine kinase 2 beta)
- RAD54L2 (RAD54 like 2)
- REX1BD (required for excision 1-B domain containing)
- RFPL2 (ret finger protein like 2)
- TRAPPC6A (trafficking protein particle complex subunit 6A)

Down-regulated or lower (79):
- FXYD7 (FXYD domain containing ion transport regulator 7)
- CLK4 (CDC like kinase 4)
- CRYBB1 (crystallin beta B1)
- DUSP3 (dual specificity phosphatase 3)
- AMH (anti-Mullerian hormone)
- CNOT4 (CCR4-NOT transcription complex subunit 4)
- CDC42EP3 (CDC42 effector protein 3)
- GOLPH3L (golgi phosphoprotein 3 like)
- DCAKD (dephospho-CoA kinase domain containing)
- IL27RA (interleukin 27 receptor subunit alpha)
- SNCA (synuclein alpha)
- HAO2 (hydroxyacid oxidase 2)
- MAPRE3 (microtubule associated protein RP/EB family member 3)
- SHB (SH2 domain containing adaptor protein B)
- GART (phosphoribosylglycinamide formyltransferase, phosphoribosylglycinamide synthetase, phosphoribosylaminoimidazole synthetase)
- ACTR5 (actin related protein 5)
- KIFBP (kinesin family binding protein)
- GUCY1A2 (guanylate cyclase 1 soluble subunit alpha 2)
- TRAPPC13 (trafficking protein particle complex subunit 13)
- PIP4K2B (phosphatidylinositol-5-phosphate 4-kinase type 2 beta)
- MYL9 (myosin light chain 9)
- CHRNA4 (cholinergic receptor nicotinic alpha 4 subunit)
- PRKACA (protein kinase cAMP-activated catalytic subunit alpha)
- KDSR (3-ketodihydrosphingosine reductase)
- ADI1 (acireductone dioxygenase 1)
- TGFBR2 (transforming growth factor beta receptor 2)
- ASGR2 (asialoglycoprotein receptor 2)
- HLA-DRA (major histocompatibility complex, class II, DR alpha)
- GK (glycerol kinase)
- EED (embryonic ectoderm development)
- RPL39L (ribosomal protein L39 like)
- OXCT1 (3-oxoacid CoA-transferase 1)
- DNAJB5 (DnaJ heat shock protein family (Hsp40) member B5)
- ABHD2 (abhydrolase domain containing 2, acylglycerol lipase)
- CRK (CRK proto-oncogene, adaptor protein)
- FOLH1 (folate hydrolase 1)
- DOCK5 (dedicator of cytokinesis 5)
- AGGF1 (angiogenic factor with G-patch and FHA domains 1)
- NRG1 (neuregulin 1)
- CHST3 (carbohydrate sulfotransferase 3)
- HGF (hepatocyte growth factor)
- LINC00652 (long independently transcribed non-coding RNA 652)
- ANGPTL4 (angiopoietin like 4)
- COPZ2 (coat protein complex I subunit zeta 2)
- CAPN2 (calpain 2)
- FKBP4 (FKBP prolyl isomerase 4)
- AKT1 (AKT serine/threonine kinase 1)
- CDKN2D (cyclin dependent kinase inhibitor 2D)
- AMBRA1 (autophagy and beclin 1 regulator 1)
- NRIP3 (nuclear receptor interacting protein 3)
- TGM1 (transglutaminase 1)
- GABRR2 (gamma-aminobutyric acid type A receptor subunit rho2)
- BCL6 (BCL6 transcription repressor)
- CHIC2 (cysteine rich hydrophobic domain 2)
- ABCC6 (ATP binding cassette subfamily C member 6)
- DDX17 (DEAD-box helicase 17)
- CPOX (coproporphyrinogen oxidase)
- ZC2HC1C (zinc finger C2HC-type containing 1C)
- SPTAN1 (spectrin alpha, non-erythrocytic 1)
- RBM6 (RNA binding motif protein 6)
- CWH43 (cell wall biogenesis 43 C-terminal homolog)
- PTPRK (protein tyrosine phosphatase receptor type K)
- PPP1R13B (protein phosphatase 1 regulatory subunit 13B)
- GRK3 (G protein-coupled receptor kinase 3)
- CCNC (cyclin C)
- SMNDC1 (survival motor neuron domain containing 1)
- CIAO3 (cytosolic iron-sulfur assembly component 3)
- ARL1 (ARF like GTPase 1)
- ASIC3 (acid sensing ion channel subunit 3)
- ATP8B2 (ATPase phospholipid transporting 8B2)
- AP1S1 (adaptor related protein complex 1 subunit sigma 1)
- ADGRE3 (adhesion G protein-coupled receptor E3)
- H2AC6 (H2A clustered histone 6)
- ARAP3 (ArfGAP with RhoGAP domain, ankyrin repeat and PH domain 3)
- TIMM17B (translocase of inner mitochondrial membrane 17B)
- DBN1 (drebrin 1)
- HAUS6 (HAUS augmin like complex subunit 6)
- UBE3B (ubiquitin protein ligase E3B)
- FUT2 (fucosyltransferase 2 (H blood group))

Gene list: CPC004 VCAP 24H-exemestane-10.0
